Organism: Homo sapiens
Source: Harmonizome dataset Tahoe Therapeutics Tahoe 100M Perturbation Atlas
Set type: drug perturbation
Association: gene-drug perturbation associations by differential expression of gene following drug perturbation
Measurement: gene expression by RNA-seq

Increased expression (100):
- IGF2 (insulin like growth factor 2)
- GPC5 (glypican 5)
- DSCAM (DS cell adhesion molecule)
- SCN9A (sodium voltage-gated channel alpha subunit 9)
- SPTBN1 (spectrin beta, non-erythrocytic 1)
- SLC6A6 (solute carrier family 6 member 6)
- COL3A1 (collagen type III alpha 1 chain)
- PRKD1 (protein kinase D1)
- CENPF (centromere protein F)
- MKI67 (marker of proliferation Ki-67)
- KLF7 (KLF transcription factor 7)
- SEPTIN9 (septin 9)
- PLAT (plasminogen activator, tissue type)
- LMNA (lamin A/C)
- HNRNPA1 (heterogeneous nuclear ribonucleoprotein A1)
- CLTC (clathrin heavy chain)
- ITPRID2 (ITPR interacting domain containing 2)
- LAMC1 (laminin subunit gamma 1)
- NCOR2 (nuclear receptor corepressor 2)
- HSPA8 (heat shock protein family A (Hsp70) member 8)
- DST (dystonin)
- LDHA (lactate dehydrogenase A)
- ATXN1 (ataxin 1)
- GOLGA4 (golgin A4)
- ZCCHC7 (zinc finger CCHC-type containing 7)
- ARRDC3 (arrestin domain containing 3)
- TNRC6A (trinucleotide repeat containing adaptor 6A)
- IQGAP1 (IQ motif containing GTPase activating protein 1)
- CCDC59 (coiled-coil domain containing 59)
- PHF3 (PHD finger protein 3)
- ZMIZ1 (zinc finger MIZ-type containing 1)
- NFE2L1 (NFE2 like bZIP transcription factor 1)
- SOS1 (SOS Ras/Rac guanine nucleotide exchange factor 1)
- CHRM3 (cholinergic receptor muscarinic 3)
- FAM13A (family with sequence similarity 13 member A)
- PLEC (plectin)
- HERC4 (HECT and RLD domain containing E3 ubiquitin protein ligase 4)
- CD55 (CD55 molecule (Cromer blood group))
- MYH9 (myosin heavy chain 9)
- MTREX (Mtr4 exosome RNA helicase)
- KDM4B (lysine demethylase 4B)
- TET1 (tet methylcytosine dioxygenase 1)
- UBR3 (ubiquitin protein ligase E3 component n-recognin 3)
- SEC31A (SEC31 homolog A, COPII component)
- MBNL1 (muscleblind like splicing regulator 1)
- LIMCH1 (LIM and calponin homology domains 1)
- UBE2O (ubiquitin conjugating enzyme E2 O)
- RBMS1 (RNA binding motif single stranded interacting protein 1)
- ARHGEF10 (Rho guanine nucleotide exchange factor 10)
- CALU (calumenin)
- TOM1L2 (target of myb1 like 2 membrane trafficking protein)
- DDR2 (discoidin domain receptor tyrosine kinase 2)
- RFX7 (regulatory factor X7)
- EPRS1 (glutamyl-prolyl-tRNA synthetase 1)
- FLNB (filamin B)
- PEAK1 (pseudopodium enriched atypical kinase 1)
- TPR (translocated promoter region, nuclear basket protein)
- STC2 (stanniocalcin 2)
- NDEL1 (nudE neurodevelopment protein 1 like 1)
- EEF1G (eukaryotic translation elongation factor 1 gamma)
- PPP1R12B (protein phosphatase 1 regulatory subunit 12B)
- MYL6 (myosin light chain 6)
- TIMP3 (TIMP metallopeptidase inhibitor 3)
- YTHDC1 (YTH N6-methyladenosine RNA binding protein C1)
- C1orf21 (chromosome 1 open reading frame 21)
- PRRC2C (proline rich coiled-coil 2C)
- HMBOX1 (homeobox containing 1)
- MINDY2 (MINDY lysine 48 deubiquitinase 2)
- SBNO1 (strawberry notch homolog 1)
- KCNMA1 (potassium calcium-activated channel subfamily M alpha 1)
- NCOR1 (nuclear receptor corepressor 1)
- CDH10 (cadherin 10)
- KLF6 (KLF transcription factor 6)
- SRSF1 (serine and arginine rich splicing factor 1)
- PPM1D (protein phosphatase, Mg2+/Mn2+ dependent 1D)
- RB1 (RB transcriptional corepressor 1)
- USP9Y (ubiquitin specific peptidase 9 Y-linked)
- GNPDA1 (glucosamine-6-phosphate deaminase 1)
- STAC (SH3 and cysteine rich domain)
- YEATS2 (YEATS domain containing 2)
- PPP6R3 (protein phosphatase 6 regulatory subunit 3)
- FDXR (ferredoxin reductase)
- TNRC6B (trinucleotide repeat containing adaptor 6B)
- HNRNPUL1 (heterogeneous nuclear ribonucleoprotein U like 1)
- PPP1R15B (protein phosphatase 1 regulatory subunit 15B)
- AKAP9 (A-kinase anchoring protein 9)
- ENPP2 (ectonucleotide pyrophosphatase/phosphodiesterase 2)
- EEF2 (eukaryotic translation elongation factor 2)
- CDC50A (cell division cycle 50 P4-ATPase accessory subunit A)
- PCMTD1 (protein-L-isoaspartate (D-aspartate) O-methyltransferase domain containing 1)
- CAMKMT (calmodulin-lysine N-methyltransferase)
- MAP4 (microtubule associated protein 4)
- NFX1 (nuclear transcription factor, X-box binding 1)
- ZNF33B (zinc finger protein 33B)
- PRKCA (protein kinase C alpha)
- MTHFD2 (methylenetetrahydrofolate dehydrogenase (NADP+ dependent) 2, methenyltetrahydrofolate cyclohydrolase)
- ANXA2 (annexin A2)
- SYT1 (synaptotagmin 1)
- SNTB1 (syntrophin beta 1)
- CPSF6 (cleavage and polyadenylation specific factor 6)

Decreased expression (100):
- DDX1 (DEAD-box helicase 1)
- LSAMP (limbic system associated membrane protein)
- NALF1 (NALCN channel auxiliary factor 1)
- NRG1 (neuregulin 1)
- RPS6 (ribosomal protein S6)
- VIM (vimentin)
- PTMA (prothymosin alpha)
- PTPRD (protein tyrosine phosphatase receptor type D)
- FMN1 (formin 1)
- EXT1 (exostosin glycosyltransferase 1)
- HILPDA (hypoxia inducible lipid droplet associated)
- RNF213 (ring finger protein 213)
- RBMS3 (RNA binding motif single stranded interacting protein 3)
- HSP90AA1 (heat shock protein 90 alpha family class A member 1)
- GAPDH (glyceraldehyde-3-phosphate dehydrogenase)
- HNRNPC (heterogeneous nuclear ribonucleoprotein C)
- REV3L (REV3 like, DNA directed polymerase zeta catalytic subunit)
- KLHL13 (kelch like family member 13)
- RPLP1 (ribosomal protein lateral stalk subunit P1)
- THSD4 (thrombospondin type 1 domain containing 4)
- IFI16 (interferon gamma inducible protein 16)
- NCAM2 (neural cell adhesion molecule 2)
- RPS24 (ribosomal protein S24)
- NAMPT (nicotinamide phosphoribosyltransferase)
- NFAT5 (nuclear factor of activated T cells 5)
- SPARC (secreted protein acidic and cysteine rich)
- ASPH (aspartate beta-hydroxylase)
- FHIT (fragile histidine triad diadenosine triphosphatase)
- RIGI (RNA sensor RIG-I)
- ARID1B (AT-rich interaction domain 1B)
- WSB1 (WD repeat and SOCS box containing 1)
- ANTXR1 (ANTXR cell adhesion molecule 1)
- SP100 (SP100 nuclear body protein)
- RBPJ (recombination signal binding protein for immunoglobulin kappa J region)
- IER3 (immediate early response 3)
- STAT1 (signal transducer and activator of transcription 1)
- RPS19 (ribosomal protein S19)
- B2M (beta-2-microglobulin)
- GNAS (GNAS complex locus)
- LRFN5 (leucine rich repeat and fibronectin type III domain containing 5)
- PARP14 (poly(ADP-ribose) polymerase family member 14)
- EIF2AK2 (eukaryotic translation initiation factor 2 alpha kinase 2)
- FTL (ferritin light chain)
- LUC7L3 (LUC7 like 3 pre-mRNA splicing factor)
- BCAS3 (BCAS3 microtubule associated cell migration factor)
- IMMP2L (inner mitochondrial membrane peptidase subunit 2)
- FNDC3B (fibronectin type III domain containing 3B)
- MX2 (MX dynamin like GTPase 2)
- YWHAZ (tyrosine 3-monooxygenase/tryptophan 5-monooxygenase activation protein zeta)
- RPL32 (ribosomal protein L32)
- NPEPPS (aminopeptidase puromycin sensitive)
- CACNA2D1 (calcium voltage-gated channel auxiliary subunit alpha2delta 1)
- VCL (vinculin)
- TRIO (trio Rho guanine nucleotide exchange factor)
- BMPR2 (bone morphogenetic protein receptor type 2)
- RPL34 (ribosomal protein L34)
- RBM39 (RNA binding motif protein 39)
- QKI (QKI, KH domain containing RNA binding)
- CCNL1 (cyclin L1)
- RPL35A (ribosomal protein L35a)
- KMT2E (lysine methyltransferase 2E (inactive))
- BICD1 (BICD cargo adaptor 1)
- DGKH (diacylglycerol kinase eta)
- HSP90B1 (heat shock protein 90 beta family member 1)
- RAD51B (RAD51 paralog B)
- NPM1 (nucleophosmin 1)
- RPS16 (ribosomal protein S16)
- UBE2E2 (ubiquitin conjugating enzyme E2 E2)
- B3GALT1 (beta-1,3-galactosyltransferase 1)
- MAPK10 (mitogen-activated protein kinase 10)
- DACH2 (dachshund family transcription factor 2)
- RPS3 (ribosomal protein S3)
- IGF2BP2 (insulin like growth factor 2 mRNA binding protein 2)
- HAND2 (heart and neural crest derivatives expressed 2)
- ZNF804A (zinc finger protein 804A)
- NREP (neuronal regeneration related protein)
- TMSB10 (thymosin beta 10)
- DNAH14 (dynein axonemal heavy chain 14)
- RPS12 (ribosomal protein S12)
- ACBD3 (acyl-CoA binding domain containing 3)
- CNTN4 (contactin 4)
- TOMM20 (translocase of outer mitochondrial membrane 20)
- RPS25 (ribosomal protein S25)
- ZMYM2 (zinc finger MYM-type containing 2)
- RPS5 (ribosomal protein S5)
- COPA (coat protein complex I subunit alpha)
- STAU1 (staufen double-stranded RNA binding protein 1)
- RNF145 (ring finger protein 145)
- LMAN1 (lectin, mannose binding 1)
- MX1 (MX dynamin like GTPase 1)
- RPL26 (ribosomal protein L26)
- TOP1 (DNA topoisomerase I)
- ZEB1 (zinc finger E-box binding homeobox 1)
- PSD3 (pleckstrin and Sec7 domain containing 3)
- PLPP1 (phospholipid phosphatase 1)
- RPLP0 (ribosomal protein lateral stalk subunit P0)
- AUTS2 (activator of transcription and developmental regulator AUTS2)
- RGS5 (regulator of G protein signaling 5)
- H3-3B (H3.3 histone B)
- EIF5B (eukaryotic translation initiation factor 5B)

Set: Ponatinib_CHP-212
Ponatinib perturbation in CHP-212 cell line (Tahoe Therapeutics)
